# CPC011 PC3 24H-zardaverine-10.0

Organism: Homo sapiens
Source: Enrichr library LINCS L1000 Chem Pert
Set type: genes differentially expressed after treatment with a drug or compound
Resource: https://clue.io/

Up-regulated or higher (26):
- ACSF2 (acyl-CoA synthetase family member 2)
- CCL4 (C-C motif chemokine ligand 4)
- CEP68 (centrosomal protein 68)
- COX7A2 (cytochrome c oxidase subunit 7A2)
- COX7B (cytochrome c oxidase subunit 7B)
- CPA2 (carboxypeptidase A2)
- CSK (C-terminal Src kinase)
- ENSA (endosulfine alpha)
- EPS8L1 (EPS8 signaling adaptor L1)
- FPGS (folylpolyglutamate synthase)
- MARS1 (methionyl-tRNA synthetase 1)
- MCM3 (minichromosome maintenance complex component 3)
- NOP14-AS1 (NOP14 antisense RNA 1)
- NPEPL1 (aminopeptidase like 1)
- NR4A2 (nuclear receptor subfamily 4 group A member 2)
- PATJ (PATJ crumbs cell polarity complex component)
- PDLIM4 (PDZ and LIM domain 4)
- PLIN3 (perilipin 3)
- PPP1R10 (protein phosphatase 1 regulatory subunit 10)
- PTMA (prothymosin alpha)
- REEP4 (receptor accessory protein 4)
- SEC22B (SEC22 homolog B, vesicle trafficking protein)
- STUM (stum, mechanosensory transduction mediator homolog)
- UBR7 (ubiquitin protein ligase E3 component n-recognin 7)
- WSB2 (WD repeat and SOCS box containing 2)
- ZNF821 (zinc finger protein 821)

Down-regulated or lower (18):
- DEPDC5 (DEP domain containing 5, GATOR1 subcomplex subunit)
- C2 (complement C2)
- BCR (BCR activator of RhoGEF and GTPase)
- DOCK2 (dedicator of cytokinesis 2)
- ALPK1 (alpha kinase 1)
- CDK1 (cyclin dependent kinase 1)
- LBR (lamin B receptor)
- HADHA (hydroxyacyl-CoA dehydrogenase trifunctional multienzyme complex subunit alpha)
- SMARCA4 (SWI/SNF related BAF chromatin remodeling complex subunit ATPase 4)
- ACAT1 (acetyl-CoA acetyltransferase 1)
- FUBP1 (far upstream element binding protein 1)
- CAT (catalase)
- CD86 (CD86 molecule)
- SHC1 (SHC adaptor protein 1)
- RAI14 (retinoic acid induced 14)
- AURKA (aurora kinase A)
- CIB2 (calcium and integrin binding family member 2)
- ESRRA (estrogen related receptor alpha)
